Organism: Homo sapiens
Source: Enrichr library LINCS L1000 Chem Pert
Set type: genes differentially expressed after treatment with a drug or compound
Resource: https://clue.io/

Up-regulated or higher (38):
- DIMT1 (DIM1 rRNA methyltransferase and ribosome maturation factor)
- C1orf35 (chromosome 1 open reading frame 35)
- MNAT1 (MNAT1 component of CDK activating kinase)
- APBA1 (amyloid beta precursor protein binding family A member 1)
- CA5BP1 (carbonic anhydrase 5B pseudogene 1)
- ARID5B (AT-rich interaction domain 5B)
- BMP10 (bone morphogenetic protein 10)
- CEBPD (CCAAT enhancer binding protein delta)
- CCL8 (C-C motif chemokine ligand 8)
- CNKSR1 (connector enhancer of kinase suppressor of Ras 1)
- MTCL1 (microtubule crosslinking factor 1)
- CDKN2A (cyclin dependent kinase inhibitor 2A)
- CYP51A1 (cytochrome P450 family 51 subfamily A member 1)
- SLC14A2 (solute carrier family 14 member 2)
- LSM14A (LSM14A mRNA processing body assembly factor)
- BAIAP2 (BAR/IMD domain containing adaptor protein 2)
- F11R (F11 receptor)
- ADH5 (alcohol dehydrogenase 5 (class III), chi polypeptide)
- CCDC15 (coiled-coil domain containing 15)
- DNMT3L (DNA methyltransferase 3 like)
- BABAM2 (BRISC and BRCA1 A complex member 2)
- ATF7IP (activating transcription factor 7 interacting protein)
- ME2 (malic enzyme 2)
- PROS1 (protein S)
- HEXA (hexosaminidase subunit alpha)
- ANKRA2 (ankyrin repeat family A member 2)
- EPOR (erythropoietin receptor)
- ATP2A2 (ATPase sarcoplasmic/endoplasmic reticulum Ca2+ transporting 2)
- HSD17B6 (hydroxysteroid 17-beta dehydrogenase 6)
- GPR161 (G protein-coupled receptor 161)
- APBB2 (amyloid beta precursor protein binding family B member 2)
- TRAPPC6A (trafficking protein particle complex subunit 6A)
- CALCRL (calcitonin receptor like receptor)
- GRB10 (growth factor receptor bound protein 10)
- ATP2B1 (ATPase plasma membrane Ca2+ transporting 1)
- CIAPIN1 (cytokine induced apoptosis inhibitor 1)
- HPRT1 (hypoxanthine phosphoribosyltransferase 1)
- BBIP1 (BBSome interacting protein 1)

Down-regulated or lower (49):
- CAPNS1 (calpain small subunit 1)
- APRT (adenine phosphoribosyltransferase)
- COA1 (cytochrome c oxidase assembly factor 1)
- MAPRE3 (microtubule associated protein RP/EB family member 3)
- HSPA1A (heat shock protein family A (Hsp70) member 1A)
- SMNDC1 (survival motor neuron domain containing 1)
- STAT5B (signal transducer and activator of transcription 5B)
- SPTAN1 (spectrin alpha, non-erythrocytic 1)
- GFI1B (growth factor independent 1B transcriptional repressor)
- P4HA2 (prolyl 4-hydroxylase subunit alpha 2)
- SNCA (synuclein alpha)
- ATP5MJ (ATP synthase membrane subunit j)
- H2AC4 (H2A clustered histone 4)
- PRR5 (proline rich 5)
- PSME2 (proteasome activator subunit 2)
- TGFBR2 (transforming growth factor beta receptor 2)
- CD320 (CD320 molecule)
- OXCT1 (3-oxoacid CoA-transferase 1)
- ATP6V0A1 (ATPase H+ transporting V0 subunit a1)
- IKBKE (inhibitor of nuclear factor kappa B kinase subunit epsilon)
- GPATCH3 (G-patch domain containing 3)
- EPM2A (EPM2A glucan phosphatase, laforin)
- CDC16 (cell division cycle 16)
- DCAF11 (DDB1 and CUL4 associated factor 11)
- GABRR2 (gamma-aminobutyric acid type A receptor subunit rho2)
- GABRG2 (gamma-aminobutyric acid type A receptor subunit gamma2)
- BCKDHB (branched chain keto acid dehydrogenase E1 subunit beta)
- KDSR (3-ketodihydrosphingosine reductase)
- DUSP3 (dual specificity phosphatase 3)
- AMD1 (adenosylmethionine decarboxylase 1)
- AKT1 (AKT serine/threonine kinase 1)
- CHRNA4 (cholinergic receptor nicotinic alpha 4 subunit)
- FOLH1 (folate hydrolase 1)
- IL27RA (interleukin 27 receptor subunit alpha)
- GUCY1A2 (guanylate cyclase 1 soluble subunit alpha 2)
- AMH (anti-Mullerian hormone)
- BTF3P11 (basic transcription factor 3 pseudogene 11)
- ADRB2 (adrenoceptor beta 2)
- ADI1 (acireductone dioxygenase 1)
- ZC2HC1C (zinc finger C2HC-type containing 1C)
- IREB2 (iron responsive element binding protein 2)
- CIAO3 (cytosolic iron-sulfur assembly component 3)
- PPP1R13B (protein phosphatase 1 regulatory subunit 13B)
- CES3 (carboxylesterase 3)
- PLEKHH3 (pleckstrin homology, MyTH4 and FERM domain containing H3)
- CDKN2D (cyclin dependent kinase inhibitor 2D)
- ABCC6 (ATP binding cassette subfamily C member 6)
- SASH3 (SAM and SH3 domain containing 3)
- DEGS1 (delta 4-desaturase, sphingolipid 1)

Gene set: CPC010 VCAP 24H-doxapram-10.0
